Genes Changed By 0.32 Mg/Kg PDE10A Inhibitor In Cortex Of HdhQ175 Mice GSE89505
Homo sapiens, Enrichr library HDSigDB Human 2021

Study: GSE89505
Set type: gene signatures collected for Huntington's disease research
Resource: https://www.hdinhd.org/

Genes (96):
- ACP5 (acid phosphatase 5, tartrate resistant)
- AOAH (acyloxyacyl hydrolase)
- ATP6V1B1 (ATPase H+ transporting V1 subunit B1)
- BDH2 (3-hydroxybutyrate dehydrogenase 2)
- BRIP1 (BRCA1 interacting DNA helicase 1)
- BST1 (bone marrow stromal cell antigen 1)
- C2CD4A (C2 calcium dependent domain containing 4A)
- C2CD4B (C2 calcium dependent domain containing 4B)
- C2CD4D (C2 calcium dependent domain containing 4D)
- C3 (complement C3)
- CCDC180 (coiled-coil domain containing 180)
- CCER1 (coiled-coil glutamate rich protein 1)
- CD1D (CD1d molecule)
- CFAP77 (cilia and flagella associated protein 77)
- CST12P (cystatin 12, pseudogene)
- DEFB128 (defensin beta 128)
- DMBX1 (diencephalon/mesencephalon homeobox 1)
- DMRTA2 (DMRT like family A2)
- EFCAB10 (EF-hand calcium binding domain 10)
- EGR4 (early growth response 4)
- FMO4 (flavin containing dimethylaniline monoxygenase 4)
- GALNT2 (polypeptide N-acetylgalactosaminyltransferase 2)
- GBX2 (gastrulation brain homeobox 2)
- GC (GC vitamin D binding protein)
- GCHFR (GTP cyclohydrolase I feedback regulator)
- GLIPR1 (GLI pathogenesis related 1)
- GUCY1A2 (guanylate cyclase 1 soluble subunit alpha 2)
- HJV (hemojuvelin BMP co-receptor)
- HOXD1 (homeobox D1)
- HSD17B14 (hydroxysteroid 17-beta dehydrogenase 14)
- IFNE (interferon epsilon)
- IL1RN (interleukin 1 receptor antagonist)
- IL22RA1 (interleukin 22 receptor subunit alpha 1)
- ITK (IL2 inducible T cell kinase)
- KCTD16 (potassium channel tetramerization domain containing 16)
- LEFTY1 (left-right determination factor 1)
- LEFTY2 (left-right determination factor 2)
- LNPEP (leucyl and cystinyl aminopeptidase)
- LORICRIN (loricrin cornified envelope precursor protein)
- LSM7 (LSM7 homolog, U6 small nuclear RNA and mRNA degradation associated)
- LY6G6F (lymphocyte antigen 6 family member G6F)
- MAFA (MAF bZIP transcription factor A)
- MAJIN (membrane anchored junction protein)
- MC2R (melanocortin 2 receptor)
- MMP8 (matrix metallopeptidase 8)
- MNDA (myeloid cell nuclear differentiation antigen)
- MNS1 (meiosis specific nuclear structural 1)
- MPLKIP (M-phase specific PLK1 interacting protein)
- MS4A4A (membrane spanning 4-domains A4A)
- MS4A4E (membrane spanning 4-domains A4E)
- MTFR2 (mitochondrial fission regulator 2)
- MUC19 (mucin 19, oligomeric (gene/pseudogene))
- NAT1 (N-acetyltransferase 1)
- NAT2 (N-acetyltransferase 2)
- NOX4 (NADPH oxidase 4)
- NPFFR1 (neuropeptide FF receptor 1)
- ODAD2 (outer dynein arm docking complex subunit 2)
- OR5AU1 (olfactory receptor family 5 subfamily AU member 1)
- OR8B4 (olfactory receptor family 8 subfamily B member 4)
- PINLYP (phospholipase A2 inhibitor and LY6/PLAUR domain containing)
- PLA2G2D (phospholipase A2 group IID)
- PRG2 (proteoglycan 2, pro eosinophil major basic protein)
- PRSS27 (serine protease 27)
- PSMB11 (proteasome subunit beta 11)
- PTPN18 (protein tyrosine phosphatase non-receptor type 18)
- PYHIN1 (pyrin and HIN domain family member 1)
- RD3L (RD3 like)
- RP1L1 (RP1 like 1)
- SACK1G (scaffolding CK1 anchoring protein G)
- SCAND1 (SCAN domain containing 1)
- SHBG (sex hormone binding globulin)
- SHCBP1 (SHC binding and spindle associated 1)
- SIX1 (SIX homeobox 1)
- SKOR1 (SKI family transcriptional corepressor 1)
- SLC28A1 (solute carrier family 28 member 1)
- SLC6A16 (solute carrier family 6 member 16)
- SLFNL1 (schlafen like 1)
- SPPL2C (signal peptide peptidase like 2C)
- TBX5 (T-box transcription factor 5)
- TCFL5 (transcription factor like 5)
- TMEM114 (transmembrane protein 114)
- TMIGD1 (transmembrane and immunoglobulin domain containing 1)
- TNNI2 (troponin I2, fast skeletal type)
- TPSAB1 (tryptase alpha/beta 1)
- TPSB2 (tryptase beta 2)
- TPTE (transmembrane phosphatase with tensin homology)
- TPTE2 (transmembrane phosphoinositide 3-phosphatase and tensin homolog 2)
- TRIML2 (tripartite motif family like 2)
- UBASH3A (ubiquitin associated and SH3 domain containing A)
- UNC5CL (unc-5 family C-terminal like)
- VAX1 (ventral anterior homeobox 1)
- WDR20 (WD repeat domain 20)
- WNT8A (Wnt family member 8A)
- XKR4 (XK related 4)
- ZCCHC13 (zinc finger CCHC-type containing 13)
- ZNF771 (zinc finger protein 771)
